VPREB3
Homo sapiens, CM4AI KOLF21J CRISPRi Gene Perturbation Atlas, Harmonizome

Up-regulated genes (223):
CCDC163, CYP4Z1, DPPA3, CNTN6, RACK1, ABR, NYAP2, BEX3, TCEA3, CFAP54, ATP2B3, SLC35D3, PLA2G12B, PIERCE2, POTEJ, GABRA2, OR56A4, HCLS1, LOC114841035, KCNK15, ARHGEF15, PLXNB2, FTSJ1, FBXO40, TCAP,
GATA2, ACSBG2, PDCD1, MARCHF10, TXNDC8, YPEL2, NUTM2A, FAM240C, UBA52, VCAM1, NRSN1, FOXB1, ADAM12, AKR1B1, HRH1, C8orf48, NPFF, CLNK, SPNS2, CENPE, ZC3H11C, ANKRD53, MYL5, TXNDC9, CD38,
PNN, MUC6, BTLA, AADACL3, IL1R2, CCDC92, TP73, CHST5, GDNF, FAM228A, TRIP13, RIN1, STOX2, PTPN22, PCDHGB4, FGF4, ZNF30, PTPRC, OXER1, RTL8B, DAW1, MSANTD1, CTF1, MB, AVP,
GP1BB, CLCNKA, LTV1, LRRC27, CCDC126, AMPD1, RGCC, FER1L6, RAG1, ADGRE3, TMEM225B, TEX46, PECAM1, CELF6, SOCS6, NAA38, P2RY4, CRYGB, AWAT1, SIM1, STARD6, WNK4, SLC12A3, WAS, COL19A1,
ACTR3C, IRF7, PIWIL3, PCDHGA8, LIX1, CDKN2A, EIF2AK4, BTG4, MADD, LCT, NBPF10, C2CD2L, H1-6, GBP2, SSTR1, A1CF, NPPA, OR52N5, CASQ1, CYS1, MED23, BTK, FPR3, MPO, DNAJC22,
SLC2A5, CCDC159, ADAT3, LOC124902436, CD226, KCTD5, KIAA1755, IDNK, SKA1, FGF7, UNKL, NECAB1, GABRA1, NYX, TAGAP, CTIF, CCNP, BAIAP2, IQCK, HAX1, POU4F1, GORASP2, VWA3B, OR2A5, CRIPTO3,
TNFRSF6B, BCAN, MAGED4, TEX29, PTGS1, STAMBPL1, H2AZ1, SMIM35, OR2A7, TWIST1, C2orf42, SOX10, PANO1, MMP28, GRM2, GMFG, SLC39A5, FAM120B, BPIFB1, NBAS, SLC26A4, DNAJB5, KLHL35, NAGPA, CHAD,
CFAP126, SLC22A13, MYOCOS, STMN3, MYOZ2, CIART, EPN3, SOX7, RASD2, SAXO5, CSNK1G1, AIPL1, C9orf78, OR11A1, NOM1, RIBC2, ZAR1L, SPEM1, GPR85, VCAN, ARHGAP45, CYP3A43, PRRT4, TRPM2, LRRC10B,
QRFP, F13A1, MFAP5, KDM1B, ZNF575, PRDM1, LDLRAD2, CFHR3, ASB16, PFN1, TMEM196, SMYD5, CERS3, PQBP1, ST6GALNAC1, PHEX, HCK, TMEM272, OAS3, SHC4, UPB1, PRR15L, HSF4
